Set: Down-regulated Genes In Hypothalamus/Thalamus Of HD Q175 Mice PMID26900923
Species: Mus musculus
Database: Enrichr library HDSigDB Mouse 2021
Study: PMID:26900923
Set type: gene signatures collected for Huntington's disease research
Resource: https://www.hdinhd.org/

Genes (254):
Abhd12b, Abhd3, Acad11, Acer2, Acsl3, Acsl6, Acss2, Actl10, Adamtsl5, Adarb1, Adra1d, Adrb1, Ahcyl1, Aifm3, Akain1, Aldh1a7, Aldoc, Ankrd29, Ano1, Appl2, Aqp4, Arc, Arhgap29, Arrdc3, Arsg,
Ascl4, Aspa, Atp1a2, Atp1b2, Atp2a3, Atp8b1, Baalc, Bhlhe40, Bhlhe41, Bin1, Brsk1, Btbd16, Bub1b, Casq2, Cat, Ccdc152, Ccp110, Cd300e, Cdc42ep2, Cdca7l, Cdk16, Cdk19, Cerk, Cldn11, Coro2b,
Cpe, Cplx1, Cpne4, Cpne9, Csrp1, Cytip, Dapk2, Desi1, Dhcr7, Dll4, Dmp1, Dusp1, Dusp7, E2f1, Efhd1, Eif5a2, Elmo1, Epha8, Erbb3, Erbin, Erg, Esrrb, Esrrg, Etnppl, Fa2h,
Fads1, Fads2, Fam163a, Fam53b, Fermt2, Fgf9, Fgfr2, Fhdc1, Flt3, Fnbp1, Frmd8, Fstl1, Fth1, Fzd10, Fzd6, Gab1, Gabbr1, Gatm, Ghitm, Gimap6, Gja1, Gjc3, Glul, Gna12, Gpat2,
Gpr37, Gprc5b, Grin2c, Grm3, Hapln2, Hapln4, Hhatl, Hs3st1, Hsd11b1, Igsf9b, Il1rap, Il33, Inpp5j, Insig1, Irx1, Itga7, Kash5, Kcna1, Kcnab2, Kcnab3, Kcnc3, Kcne4, Kcng4, Kcnip3, Kcnj10,
Kcnk13, Kcnn1, Kctd3, Kif13b, Kif1c, Klk6, Lgi4, Lhfpl3, Litaf, Lrig1, Lsp1, Ly6g6f, Lynx1, Mal, Map6d1, Mbp, Mcam, Mme, Mobp, Mpp7, Myh6, Myoc, Myorg, Nat8l, Natd1,
Ncs1, Ndrg1, Ndrg2, Neat1, Necab3, Nectin4, Nefh, Nefm, Npr1, Nrip3, Ogdhl, Osbpl1a, P2rx5, Pacs2, Padi1, Padi2, Pcp4, Pcp4l1, Pde8a, Pdlim2, Pecam1, Pex5l, Phlpp1, Piga, Pip4k2a,
Pitpna, Pitpnc1, Pkd2l1, Pla2g7, Plcl1, Plekhd1, Plekhh1, Pllp, Plp1, Plpp3, Pls1, Pmp22, Ppp1r16b, Prr18, Pygm, Qdpr, Rab37, Rasgrp3, Rassf2, Rcbtb1, Retsat, Rgs6, Rhog, Rimkla, Rsrc1,
S100a9, S1pr1, Sack1d, Scn4b, Scrt1, Sema7a, Septin7, Serpind1, Sfxn5, Shank3, Shtn1, Slain1, Slc16a1, Slc20a1, Slc24a2, Slc38a2, Slc38a8, Slc6a11, Slc6a8, Slc6a9, Smad7, Smpx, Snap25, Sparcl1, Spx,
St6galnac3, Syt6, Syt9, Tafa3, Tmbim1, Tmc7, Tmem25, Tmem63a, Tmod1, Tnfaip2, Tnfaip6, Tnnt1, Tpm2, Tprkb, Trim36, Trim59, Tspan11, Tspan2, Tspan9, Ttyh1, Ttyh2, Tyro3, Unc5b, Vamp1, Vav2,
Vav3, Vegfa, Vwa1, Ypel2
